Organism: Homo sapiens
Source: Harmonizome dataset CM4AI KOLF21J CRISPRi Gene Perturbation Atlas
Set type: gene perturbation
Association: gene-gene perturbation associations by differential expression of gene A following perturbation of gene B
Measurement: gene expression by RNA-seq

Increased expression (207):
COL19A1, IFI16, LYPD5, MT1M, CD300A, ADAM2, XKR3, SAMD11, SLC24A4, TACSTD2, PDE6C, CCDC27, AKAP14, LOC124900192, GALNT15, SMIM31, SNAI1, SLC36A3, MYO16, NAA11, TAF9B, LRRD1, CRB1, TEX13B, PRICKLE4,
ERAP2, BSND, EN1, TNFRSF13B, WFDC13, WDR87, FAM180B, HBA1, CHRND, NR1H4, TREML1, PCDHB8, TMEM121, COPZ2, LCN15, SFTPB, MPL, PRDM13, TYRP1, PTGS1, CSMD3, OR56A5, UCP1, TMEM132C, TMEM191B,
OR10A2, FAM9B, SCNN1G, KNG1, INHBC, SPMAP1, H1-6, PHF24, HAO2, ARX, CLDN16, CAPN9, ALX4, ZG16, SMIM38, TAFA3, RNF227, SPDYE8, IRF2-DT, H4C14, H3C3, H2AC19, DEUP1, ITPRID1, ERFE,
LOC390937, SLC2A5, APOBEC3A, CD300LG, OR2A1, DNMT3L, ZNF98, NRN1, AKAP3, MS4A6E, PLVAP, NPIPB9, HAPLN2, MYH15, OR1C1, FCMR, KL, PCDHGC4, OPN4, NR0B1, EXOC3L1, MIP, CFHR3, NLRP14, COMP,
COX7B2, HCK, LMOD2, ODF4, CYS1, CPA2, GOLGA6C, TBC1D10C, KLF1, CYSLTR1, EFCAB3, NIM1K, CCDC158, PCDHGB2, DUSP26, APOB, TEKT5, KLK15, RIIAD1, GOLGA8S, SLC36A2, NPY2R, CXorf58, ADAM18, KCNA2,
GPR149, ADAP2, LGALS14, LRRC25, AKR7A3, CHST5, HTR1B, SLCO2B1, SST, EGR2, GBA3, TBPL2, ALDH1A1, FADS6, KAZN, POTED, GH1, CHRM1, PATE3, GREM1, KCNH3, SDSL, OXER1, GGN, NLRP2,
CACNG3, SPINT4, CD33, ACADL, TECRL, IER5L, ACKR3, OR3A1, ANKRD62, CLN5, NR3C2, CLDN20, SOX30, GSAP, DRC8, SYT1, ADM5, FADD, ZFR2, C17orf113, KLF4, ALDH2, SIAH2, ANKRD36C, NSD3,
SLC22A6, GAS2L3, CDH10, MSL2, SLC30A8, CACNG4, NFIA, EGLN2, PCID2, ZMAT4, APOBEC3D, USP35, C18orf32, ZNF580, TIMP1, CHMP4C, AKT2, DPP10, BRIP1, SPATA33, MEIS3, FBXL7, GTF2F2, CASP7, ZC3H12B,
ZFP41, RAI2, CRLF2, ABTB1, SEMA5A, NSFL1C, RIPPLY3

Decreased expression (112):
SPICP3, NPIPA5, NLRC3, UNC5A, EDEM2, SEZ6, ERI3, CUTC, PPP3CB, RFK, SUSD4, CHPT1, RPL10A, CAMSAP1, ARHGEF38, TNFAIP3, RGL4, TNS1-AS1, SNORC, NWD1, DGKK, MUSK, NALF2, LIX1, PCDHGC3,
TBX22, ZNF284, SLC6A3, FAM167B, RAG2, HGF, MRPL53, MIXL1, KMO, STRC, GPR146, CDHR4, CASS4, SCNN1D, ENTPD3, PLCD4, CRYBA1, SIGLEC15, ERICH6, EBF3, POLR1G, FHIP1A, TRIM26, OAF, OSBPL7,
EFCAB5, SUMO4, ATP6V1G2, TMBIM1, AMPD2, RAPGEF3, PCGF1, ZNF772, LRP8, DPPA3, SAXO4, RUNDC3A, GTF2IRD2, H6PD, TAB1, NUDT16, PTPN13, TMEM214, C2orf76, FAM53B, SNX18, RIC1, CCDC120, GNE, CDKL2,
ABCA1, ACOT2, MAP1S, AKT3, INPP4A, YTHDF2, SPATC1L, SPEG, NAALADL2, MCMBP, TCF7L2, SCAP, ATP1B3, BBIP1, SALL4, ZNF276, QRFPR, ZNF248, PHLPP1, TGFBR3, TGM2, PPP2R3B, TEPSIN, RPL26, CAPN3,
ZCCHC18, CYBRD1, DDX23, NOXO1, SELENOT, SIX5, CPTP, CORO2B, COG1, API5, ATXN7L1, NBEAL2

Gene set: SSRP1
structure specific recognition protein 1. The protein encoded by this gene is a subunit of a heterodimer that, along with SUPT16H, forms chromatin transcriptional elongation factor FACT. FACT interacts specifically with histones H2A/H2B to effect nucleosome disassembly and transcription elongation. FACT and cisplatin-damaged DNA may be crucial to the anticancer mechanism of cisplatin. This encoded protein contains a high mobility group box which most likely constitutes the structure recognition element for cisplatin-modified DNA. This protein also functions as a co-activator of the transcriptional activator p63. An alternatively spliced transcript variant of this gene has been described, but its full-length nature is not known. [provided by RefSeq, Jul 2008] (NCBI Entrez Gene Database, 6749)
